Set: Anethole trithione_RPMI-7951
Species: Homo sapiens
Database: Harmonizome dataset Tahoe Therapeutics Tahoe 100M Perturbation Atlas
Description: Anethole trithione perturbation in RPMI-7951 cell line (Tahoe Therapeutics)
Set type: drug perturbation
Association: gene-drug perturbation associations by differential expression of gene following drug perturbation
Measurement: gene expression by RNA-seq

Increased expression (100):
- MYH9 (myosin heavy chain 9)
- ANGPTL4 (angiopoietin like 4)
- STAT1 (signal transducer and activator of transcription 1)
- VEGFA (vascular endothelial growth factor A)
- NAV2 (neuron navigator 2)
- PPP1R15A (protein phosphatase 1 regulatory subunit 15A)
- DCBLD2 (discoidin, CUB and LCCL domain containing 2)
- HUWE1 (HECT, UBA and WWE domain containing E3 ubiquitin protein ligase 1)
- MT2A (metallothionein 2A)
- PLEC (plectin)
- HNRNPA2B1 (heterogeneous nuclear ribonucleoprotein A2/B1)
- CD44 (CD44 molecule (IN blood group))
- MAP4K4 (mitogen-activated protein kinase kinase kinase kinase 4)
- TMSB10 (thymosin beta 10)
- GAPDH (glyceraldehyde-3-phosphate dehydrogenase)
- OGT (O-linked N-acetylglucosamine (GlcNAc) transferase)
- PHC2 (polyhomeotic homolog 2)
- SMAD3 (SMAD family member 3)
- RRBP1 (ribosome binding protein 1)
- FHIT (fragile histidine triad diadenosine triphosphatase)
- SVIL (supervillin)
- PABPC1 (poly(A) binding protein cytoplasmic 1)
- TRIO (trio Rho guanine nucleotide exchange factor)
- SP100 (SP100 nuclear body protein)
- HDAC9 (histone deacetylase 9)
- NCOR2 (nuclear receptor corepressor 2)
- ACTN1 (actinin alpha 1)
- HIVEP3 (HIVEP zinc finger 3)
- WWTR1 (WW domain containing transcription regulator 1)
- SPTBN1 (spectrin beta, non-erythrocytic 1)
- NRP1 (neuropilin 1)
- H1-0 (H1.0 linker histone)
- MSN (moesin)
- PRRC2C (proline rich coiled-coil 2C)
- FAT1 (FAT atypical cadherin 1)
- NONO (non-POU domain containing octamer binding)
- BRD2 (bromodomain containing 2)
- AHNAK (AHNAK nucleoprotein)
- MED13L (mediator complex subunit 13L)
- IFI44L (interferon induced protein 44 like)
- EEF2 (eukaryotic translation elongation factor 2)
- EIF2AK2 (eukaryotic translation initiation factor 2 alpha kinase 2)
- SFTPA2 (surfactant protein A2)
- HSP90AB1 (heat shock protein 90 alpha family class B member 1)
- PARP14 (poly(ADP-ribose) polymerase family member 14)
- SFPQ (splicing factor proline and glutamine rich)
- MACF1 (microtubule actin crosslinking factor 1)
- IFI6 (interferon alpha inducible protein 6)
- MCL1 (MCL1 apoptosis regulator, BCL2 family member)
- BRD4 (bromodomain containing 4)
- CDC42BPA (CDC42 binding protein kinase alpha)
- APP (amyloid beta precursor protein)
- FLNA (filamin A)
- IGF2BP2 (insulin like growth factor 2 mRNA binding protein 2)
- SLIT2 (slit guidance ligand 2)
- XKR6 (XK related 6)
- RBM39 (RNA binding motif protein 39)
- IL6ST (interleukin 6 cytokine family signal transducer)
- SLC6A6 (solute carrier family 6 member 6)
- ZNF644 (zinc finger protein 644)
- CENPF (centromere protein F)
- BBS9 (Bardet-Biedl syndrome 9)
- IMMP2L (inner mitochondrial membrane peptidase subunit 2)
- PFKP (phosphofructokinase, platelet)
- ASPH (aspartate beta-hydroxylase)
- PMEPA1 (prostate transmembrane protein, androgen induced 1)
- SPIDR (scaffold protein involved in DNA repair)
- ACTN4 (actinin alpha 4)
- PPP6R3 (protein phosphatase 6 regulatory subunit 3)
- ZFAND3 (zinc finger AN1-type containing 3)
- PMP22 (peripheral myelin protein 22)
- PRKDC (protein kinase, DNA-activated, catalytic subunit)
- LMNA (lamin A/C)
- UTRN (utrophin)
- CEP250 (centrosomal protein 250)
- MAD1L1 (mitotic arrest deficient 1 like 1)
- SETBP1 (SET binding protein 1)
- SRRM2 (serine/arginine repetitive matrix 2)
- OAS3 (2'-5'-oligoadenylate synthetase 3)
- ANKRD11 (ankyrin repeat domain 11)
- DSCAM (DS cell adhesion molecule)
- RUNX1 (RUNX family transcription factor 1)
- PTPRD (protein tyrosine phosphatase receptor type D)
- KLC1 (kinesin light chain 1)
- SDC4 (syndecan 4)
- CTNND1 (catenin delta 1)
- SYNE1 (spectrin repeat containing nuclear envelope protein 1)
- NUMA1 (nuclear mitotic apparatus protein 1)
- TPM3 (tropomyosin 3)
- TXNIP (thioredoxin interacting protein)
- SH3PXD2A (SH3 and PX domains 2A)
- NF1 (neurofibromin 1)
- NR1D2 (nuclear receptor subfamily 1 group D member 2)
- EHBP1 (EH domain binding protein 1)
- APLP2 (amyloid beta precursor like protein 2)
- CAMTA1 (calmodulin binding transcription activator 1)
- MX2 (MX dynamin like GTPase 2)
- NUCKS1 (nuclear casein kinase and cyclin dependent kinase substrate 1)
- STK10 (serine/threonine kinase 10)
- NRIP1 (nuclear receptor interacting protein 1)

Decreased expression (100):
- VIM (vimentin)
- TIMP3 (TIMP metallopeptidase inhibitor 3)
- FN1 (fibronectin 1)
- CDH13 (cadherin 13)
- TFPI2 (tissue factor pathway inhibitor 2)
- CXCL8 (C-X-C motif chemokine ligand 8)
- TPM4 (tropomyosin 4)
- COL1A2 (collagen type I alpha 2 chain)
- STC1 (stanniocalcin 1)
- HSPA5 (heat shock protein family A (Hsp70) member 5)
- MMP12 (matrix metallopeptidase 12)
- COL1A1 (collagen type I alpha 1 chain)
- ERO1A (endoplasmic reticulum oxidoreductase 1 alpha)
- INHBA (inhibin subunit beta A)
- PDIA3 (protein disulfide isomerase family A member 3)
- ITGA1 (integrin subunit alpha 1)
- IL1B (interleukin 1 beta)
- NAMPT (nicotinamide phosphoribosyltransferase)
- ARL4C (ARF like GTPase 4C)
- CEMIP (cell migration inducing hyaluronidase 1)
- GBE1 (1,4-alpha-glucan branching enzyme 1)
- MCTP2 (multiple C2 and transmembrane domain containing 2)
- P4HA2 (prolyl 4-hydroxylase subunit alpha 2)
- PSD3 (pleckstrin and Sec7 domain containing 3)
- PAG1 (phosphoprotein membrane anchor with glycosphingolipid microdomains 1)
- HLA-B (major histocompatibility complex, class I, B)
- TNNC1 (troponin C1, slow skeletal and cardiac type)
- PFKFB4 (6-phosphofructo-2-kinase/fructose-2,6-biphosphatase 4)
- F3 (coagulation factor III, tissue factor)
- EML5 (EMAP like 5)
- PGK1 (phosphoglycerate kinase 1)
- SCD (stearoyl-CoA desaturase)
- LOXL2 (lysyl oxidase like 2)
- JARID2 (jumonji and AT-rich interaction domain containing 2)
- TPM1 (tropomyosin 1)
- FRMD4A (FERM domain containing 4A)
- LOX (lysyl oxidase)
- THBS2 (thrombospondin 2)
- IER3 (immediate early response 3)
- SEMA5A (semaphorin 5A)
- CANX (calnexin)
- CD109 (CD109 molecule)
- AGAP1 (ArfGAP with GTPase domain, ankyrin repeat and PH domain 1)
- SOD2 (superoxide dismutase 2)
- ITGB1 (integrin subunit beta 1)
- ITPR1 (inositol 1,4,5-trisphosphate receptor type 1)
- B2M (beta-2-microglobulin)
- VDAC1 (voltage dependent anion channel 1)
- ARPC2 (actin related protein 2/3 complex subunit 2)
- FTH1 (ferritin heavy chain 1)
- FTL (ferritin light chain)
- DNER (delta/notch like EGF repeat containing)
- RPL35A (ribosomal protein L35a)
- PDE10A (phosphodiesterase 10A)
- LPCAT2 (lysophosphatidylcholine acyltransferase 2)
- COLEC10 (collectin subfamily member 10)
- PTMA (prothymosin alpha)
- SERPINE2 (serpin family E member 2)
- ZMYND8 (zinc finger MYND-type containing 8)
- IGFBP3 (insulin like growth factor binding protein 3)
- MMP2 (matrix metallopeptidase 2)
- SLC24A3 (solute carrier family 24 member 3)
- P4HA1 (prolyl 4-hydroxylase subunit alpha 1)
- AMZ1 (archaelysin family metallopeptidase 1)
- PCBP3 (poly(rC) binding protein 3)
- SEC31A (SEC31 homolog A, COPII component)
- HM13 (histocompatibility minor 13)
- IGFBP5 (insulin like growth factor binding protein 5)
- COL5A2 (collagen type V alpha 2 chain)
- LPAR1 (lysophosphatidic acid receptor 1)
- ADAM12 (ADAM metallopeptidase domain 12)
- GLIS3 (GLIS family zinc finger 3)
- SBF2 (SET binding factor 2)
- RAI14 (retinoic acid induced 14)
- CALU (calumenin)
- RAB7A (RAB7A, member RAS oncogene family)
- TMEM165 (transmembrane protein 165)
- PKIG (cAMP-dependent protein kinase inhibitor gamma)
- CCDC138 (coiled-coil domain containing 138)
- HIF1A (hypoxia inducible factor 1 subunit alpha)
- GNAS (GNAS complex locus)
- LGALS3 (galectin 3)
- SKAP2 (src kinase associated phosphoprotein 2)
- ATP13A3 (ATPase 13A3)
- PDE4D (phosphodiesterase 4D)
- KYNU (kynureninase)
- HERC4 (HECT and RLD domain containing E3 ubiquitin protein ligase 4)
- INSIG2 (insulin induced gene 2)
- OXR1 (oxidation resistance 1)
- CHD9 (chromodomain helicase DNA binding protein 9)
- LOC102724023 (glutamine amidotransferase class 1 domain containing 3B)
- RPS25 (ribosomal protein S25)
- TWIST2 (twist family bHLH transcription factor 2)
- KLF9 (KLF transcription factor 9)
- NPAS2 (neuronal PAS domain protein 2)
- FLOT1 (flotillin 1)
- RIPOR3 (RIPOR family member 3)
- SNX14 (sorting nexin 14)
- SEC22A (SEC22 homolog A, vesicle trafficking protein)
- HERPUD1 (homocysteine inducible ER protein with ubiquitin like domain 1)
